Organism: Homo sapiens
Source: Harmonizome dataset CM4AI KOLF21J CRISPRi Gene Perturbation Atlas
Set type: gene perturbation
Association: gene-gene perturbation associations by differential expression of gene A following perturbation of gene B
Measurement: gene expression by RNA-seq

Increased expression (278):
DEPTOR, FOLR1, INHBC, SLC6A3, SCGN, SLC46A2, LRRTM1, CD19, CD1D, PGAM2, SYDE1, C11orf52, MYBPC3, ZBTB47, GGCT, LOX, AKAP6, CALCA, ZBTB16, IRF4, SLC25A13, C5orf58, PCDHB10, ARL5C, IFIT2,
OR1F1, GABRB2, SPDYE6, FAM153A, ZNF98, SGPP2, SH2D5, NFKBIL1, GADL1, NOTUM, DRP2, MGARP, TMEM217, LCN10, MOGAT3, OR6A2, TMEM89, KIF22, NPIPA8, SIRAL2, ASMT, BIRC3, KCNMB1, FCGBP, LMO2,
KCNJ2, BMP8B, LYVE1, SLC16A8, SULT1A2, SULT1A4, EFNA1, FAM86B2, NAGS, SIRT7, SHCBP1L, CRYGN, CDK3, LOC107986837, CCDC198, ASDURF, MYORG, CCDC9B, GOLGA6L7, LINGO3, TNFRSF11B, UCMA, UNC93A, ALX3, PLN,
SCN4B, HEY1, TAMALIN, WASHC1, SLX9, DRC5, TEX53, ZNG1C, SPMIP8, LOC124902694, H4C11, H4C12, TMEM272, TEX46, H1-8, DEFB131B, SPACDR, H4C2, DUSP9, OR2T8, GTSF1, CCR9, FAM186B, OR2L2, SLC9A2,
ZAN, BBS12, SLC45A3, IAPP, LOC124906892, ADGRG1, OXR1, ZNF575, PMP22, SDR16C5, PRDM7, STX19, FIMP1, APOBEC3G, APOBEC3H, CYP2C8, ABCC11, TMEM40, SHROOM1, MAP6D1, BCO2, FASTKD1, CD70, PKHD1, RERG,
B3GNT4, CHRFAM7A, RAD51AP2, EHF, HCRT, S100A14, CPSF4L, CYP1A1, KLF5, PLET1, FRAT1, CPA2, CDH12, HSD17B2, MAB21L3, CYS1, GABRB1, OXGR1, WFIKKN1, BMX, RPA4, FNDC1, LRRC46, TMEM132E, SLA2,
ARHGAP24, LRRIQ3, CLC, SOWAHA, MR1, CNTF, RAD21L1, CGB2, C2CD4A, CTSF, SDR42E2, IBSP, HIGD2B, HSD11B1, NYX, HLA-G, PCDHAC2, SLC22A2, CDC42EP1, PLAC8L1, PACRG, CEND1, DDIT3, INCA1, CYP4X1,
LMOD3, CCDC184, VWA3B, TEKT2, PPP1R14C, FBXO40, IGF1, COPS5, RELN, CFAP47, CHIT1, VSTM5, SLC4A3, ZGLP1, GSDMA, FAM216B, GRM6, KRTAP13-4, MADCAM1, AREG, KHK, PSTPIP1, GLB1L, IL17C, OPN1SW,
PADI2, GLRA1, LY6G5B, MFNG, GRM1, C17orf100, MDH1B, ADH6, MPZ, C2orf78, CHRNB2, ABCA2, SPAG6, CNDP1, NKD2, FGF4, WAS, PRSS27, SMCO2, DGAT2, LCP1, NOS3, PRSS53, VTCN1, GPR50,
ARL16, PIK3R6, CBFA2T3, REEP1, KISS1R, LIMS2, GNG3, MAEL, ZNF470, ANKRD2, RAB3IL1, SEMA6B, ANXA5, SMTN, MAN1A2, ZNF233, IDS, CREG2, MED22, CCN1, ICE1, TNFSF12, PTPRE, RELL2, LMLN,
PWP1, DDR2, QTRT2, LAMC2, S100A4, ECI2, ESCO1, VCL, RO60, MAN1C1, TM7SF3, BCLAF1, ARL3, CPNE2, CERS2, TMPO, LAMC1, MCF2L2, CAD, AFF2, RALGAPB, POLDIP3, CATSPERQ, ACTR3, RAD18,
SUCLG1, ENDOG, MMUT

Decreased expression (121):
SPMIP4, DPEP1, NCMAP, PLIN5, PLAGL1, TRO, CFAP70, LHCGR, SCARA3, MYBPC2, CACNG5, CDH7, ABCA5, STK38, CCNE2, SCAF1, HIF1AN, MED18, AIFM2, ZNF174, RAB4A, PHLDB3, DNAL4, GPR82, CMKLR1,
FKBPL, GARRE1, CFAP91, MAP2K5-DT, C2CD3, CLDN20, LRFN3, RRAGB, SERTAD4, SLC25A18, CGREF1, ZNF778, SEMA3G, ADGRB2, EMC9, TMEM74B, UPK1A, ACBD7, SMAD9, RSF1, CRHR2, TMEM61, LAYN, PLBD1, FAM47E,
DNAJC28, RBM24, GDPD5, RADIL, NLGN3, KLC4, PLAC9, PLAC8, BRAF, TMEM158, RPL13A, AMDHD2, PABPC5, TBCCD1, FNBP1, JCAD, DDX60L, SERTAD1, ST8SIA3, PFKFB3, DRC4, STAU1, SDHA, VAMP1, CEBPD,
ACADS, SGTA, SPR, PLEKHG6, C19orf81, VPS37B, SUGT1, SLC20A1, CENPH, TIMM50, ABHD11, SH3PXD2A, EXOC6, TENM4, FCHO1, ARID4B, ZNF740, LRIG1, NOL4L, MLF2, VPS37C, ANLN, HNRNPU, PPP1R7, SLC12A8,
TBCEL, AIFM1, DNAH9, PCSK2, SCD5, OMG, H4C16, NPR2, NR2C2, DYRK1B, NOMO3, NIPAL2, ADGRB1, TMCC2, NUDT13, HS6ST2, LARP7, BORCS5, OTULIN, RRP12, BICC1

Set: RPL18A
ribosomal protein L18a. Ribosomes, the organelles that catalyze protein synthesis, consist of a small 40S subunit and a large 60S subunit. Together these subunits are composed of 4 RNA species and approximately 80 structurally distinct proteins. This gene encodes a member of the L18AE family of ribosomal proteins that is a component of the 60S subunit. The encoded protein may play a role in viral replication by interacting with the hepatitis C virus internal ribosome entry site (IRES). This gene is co-transcribed with the U68 snoRNA, located within the third intron. As is typical for genes encoding ribosomal proteins, there are multiple processed pseudogenes of this gene dispersed throughout the genome. [provided by RefSeq, Jul 2012] (NCBI Entrez Gene Database, 6142)
